Gene set: AC-90-GY03_1uM
Species: Homo sapiens
Database: Harmonizome dataset NIBR DRUG-seq U2OS MoA Box Gene Expression Profiles
Description: Dose=1uM (Novartis)
Set type: drug perturbation
Association: gene-drug perturbation associations by differential expression of gene following drug perturbation
Measurement: gene expression by RNA-seq

Increased expression (2):
MYL6, C6orf58

Decreased expression (3):
PTPRN, WDR90, FAM3A
